Gene set: oxolamine-3006
Species: Homo sapiens
Database: Harmonizome dataset CMAP Signatures of Differentially Expressed Genes for Small Molecules
Set type: small molecule perturbation
Association: gene-small molecule associations by differential expression of gene following small molecule perturbation
Measurement: gene expression by microarray

Increased expression (100):
- ABHD2 (abhydrolase domain containing 2, acylglycerol lipase)
- ABHD8 (abhydrolase domain containing 8)
- ADAM8 (ADAM metallopeptidase domain 8)
- ADTRP (androgen dependent TFPI regulating protein)
- AGMAT (agmatinase (putative))
- ALDH7A1 (aldehyde dehydrogenase 7 family member A1)
- AOX1 (aldehyde oxidase 1)
- ARHGAP33 (Rho GTPase activating protein 33)
- ARHGEF26 (Rho guanine nucleotide exchange factor 26)
- ARTN (artemin)
- ATXN2L (ataxin 2 like)
- ATXN3L (ataxin 3 like)
- B9D2 (B9 domain containing 2)
- BDNF (brain derived neurotrophic factor)
- C4BPA (complement component 4 binding protein alpha)
- CACNB1 (calcium voltage-gated channel auxiliary subunit beta 1)
- CACNG1 (calcium voltage-gated channel auxiliary subunit gamma 1)
- CACNG2 (calcium voltage-gated channel auxiliary subunit gamma 2)
- CCDC28B (coiled-coil domain containing 28B)
- CD300C (CD300c molecule)
- CHRNA3 (cholinergic receptor nicotinic alpha 3 subunit)
- CNMD (chondromodulin)
- CNOT2 (CCR4-NOT transcription complex subunit 2)
- CORO2B (coronin 2B)
- CRAT (carnitine O-acetyltransferase)
- DCHS2 (dachsous cadherin-related 2)
- DNAH3 (dynein axonemal heavy chain 3)
- DSTYK (dual serine/threonine and tyrosine protein kinase)
- DUSP4 (dual specificity phosphatase 4)
- EDN3 (endothelin 3)
- EGLN3 (egl-9 family hypoxia inducible factor 3)
- ELOVL2 (ELOVL fatty acid elongase 2)
- EVA1B (eva-1 homolog B)
- F12 (coagulation factor XII)
- F7 (coagulation factor VII)
- FDPS (farnesyl diphosphate synthase)
- FGF17 (fibroblast growth factor 17)
- FGFR2 (fibroblast growth factor receptor 2)
- FLRT2 (fibronectin leucine rich transmembrane protein 2)
- GABARAPL1 (GABA type A receptor associated protein like 1)
- GDAP1 (ganglioside induced differentiation associated protein 1)
- GLP1R (glucagon like peptide 1 receptor)
- GNAS (GNAS complex locus)
- GPR22 (G protein-coupled receptor 22)
- H2BC4 (H2B clustered histone 4)
- H3C3 (H3 clustered histone 3)
- HPCA (hippocalcin)
- IBA57 (iron-sulfur cluster assembly factor IBA57)
- IL22 (interleukin 22)
- IL7R (interleukin 7 receptor)
- ITGA3 (integrin subunit alpha 3)
- KCNF1 (potassium voltage-gated channel modifier subfamily F member 1)
- KIF5A (kinesin family member 5A)
- LAMA4 (laminin subunit alpha 4)
- LCOR (ligand dependent nuclear receptor corepressor)
- LILRA4 (leukocyte immunoglobulin like receptor A4)
- MAP7 (microtubule associated protein 7)
- MATN1 (matrilin 1)
- MET (MET proto-oncogene, receptor tyrosine kinase)
- MLXIP (MLX interacting protein)
- MPZL1 (myelin protein zero like 1)
- MTARC1 (mitochondrial amidoxime reducing component 1)
- MYLK (myosin light chain kinase)
- NCR1 (natural cytotoxicity triggering receptor 1)
- NEFM (neurofilament medium chain)
- NEK11 (NIMA related kinase 11)
- NOX1 (NADPH oxidase 1)
- PAX2 (paired box 2)
- PDE4B (phosphodiesterase 4B)
- PDPR (pyruvate dehydrogenase phosphatase regulatory subunit)
- PPIL2 (peptidylprolyl isomerase like 2)
- PRDM1 (PR/SET domain 1)
- PTGER3 (prostaglandin E receptor 3)
- RASSF9 (Ras association domain family member 9)
- RCE1 (Ras converting CAAX endopeptidase 1)
- RPS28 (ribosomal protein S28)
- SCAMP5 (secretory carrier membrane protein 5)
- SEC14L4 (SEC14 like lipid binding 4)
- SERPINE1 (serpin family E member 1)
- SIPA1L1 (signal induced proliferation associated 1 like 1)
- SLC12A8 (solute carrier family 12 member 8)
- SLC17A7 (solute carrier family 17 member 7)
- SOX10 (SRY-box transcription factor 10)
- SPACA9 (sperm acrosome associated 9)
- SPARCL1 (SPARC like 1)
- SPSB1 (splA/ryanodine receptor domain and SOCS box containing 1)
- TAC3 (tachykinin precursor 3)
- TACR1 (tachykinin receptor 1)
- TAPT1 (transmembrane anterior posterior transformation 1)
- TBX5 (T-box transcription factor 5)
- TIMELESS (timeless circadian regulator)
- TMLHE (trimethyllysine hydroxylase, epsilon)
- TNNT3 (troponin T3, fast skeletal type)
- TPM3 (tropomyosin 3)
- TRIM62 (tripartite motif containing 62)
- VAMP5 (vesicle associated membrane protein 5)
- WHRN (whirlin)
- XCL1 (X-C motif chemokine ligand 1)
- XPNPEP1 (X-prolyl aminopeptidase 1)
- ZNF778 (zinc finger protein 778)

Decreased expression (98):
ABCG2, ABL2, ACTR8, AGPAT3, APBB1IP, ARAP3, ARF5, ATXN2, BAK1, BTBD18, C3orf18, C8orf44, CBLIF, CCDC85C, CEP131, CFAP45, COPG2IT1, CTPS2, CXCL2, DGAT1, DHX35, DUSP8, DYRK3, ECI2, ELAC1,
FAAP100, GABRA2, GABRA4, GABRR2, GAREM1, GIT1, GNRH1, GPATCH2, GPATCH2L, GPATCH3, GRAMD1B, GSDMD, GUCY1B2, H3C11, HDAC7, HDHD3, HOXA2, HOXC8, IBSP, ICAM4, INO80D, KIAA0319L, LTA, MAGEH1, MRNIP,
MUC2, MYBL1, NECTIN2, NFKBIB, NINJ1, NPFFR1, OPA3, PAK1, PCBP4, PCDH12, PDE6B, PLEKHS1, PRDM12, PRF1, PRMT7, QPRT, RAB17, RAB3A, RFPL1S, RNF126P1, RPAP1, SCUBE3, SERINC5, SFRP5, SH2D4A,
SIX3, SLC25A22, SLC9A2, SMPD2, SNAI1, SPATA20, SPATA2L, SPRY1, SRD5A2, ST8SIA5, STAG3L4, STARD13, STATH, STBD1, STX1A, TEDC2, TEP1, TOLLIP, TPSB2, TRPV1, UPK3A, VPREB1, XYLT2
